Organism: Homo sapiens
Source: Harmonizome dataset Tahoe Therapeutics Tahoe 100M Perturbation Atlas
Set type: drug perturbation
Association: gene-drug perturbation associations by differential expression of gene following drug perturbation
Measurement: gene expression by RNA-seq

Increased expression (100):
- MDM2 (MDM2 proto-oncogene)
- TUBA1B (tubulin alpha 1b)
- EGR1 (early growth response 1)
- EZR (ezrin)
- SYNE2 (spectrin repeat containing nuclear envelope protein 2)
- DDB2 (damage specific DNA binding protein 2)
- MKI67 (marker of proliferation Ki-67)
- YBX3 (Y-box binding protein 3)
- RTN4 (reticulon 4)
- TMEM41B (transmembrane protein 41B)
- MARCHF4 (membrane associated ring-CH-type finger 4)
- UAP1 (UDP-N-acetylglucosamine pyrophosphorylase 1)
- HSPA8 (heat shock protein family A (Hsp70) member 8)
- GAPDH (glyceraldehyde-3-phosphate dehydrogenase)
- TPM3 (tropomyosin 3)
- RPS6 (ribosomal protein S6)
- SCD (stearoyl-CoA desaturase)
- STARD4 (StAR related lipid transfer domain containing 4)
- AKAP12 (A-kinase anchoring protein 12)
- DIAPH3 (diaphanous related formin 3)
- TPI1 (triosephosphate isomerase 1)
- IPO7 (importin 7)
- CRIM1 (cysteine rich transmembrane BMP regulator 1)
- JMJD1C (jumonji domain containing 1C)
- OSBPL8 (oxysterol binding protein like 8)
- CALR (calreticulin)
- RASAL2 (RAS protein activator like 2)
- VMP1 (vacuole membrane protein 1)
- VIM (vimentin)
- EDARADD (EDAR associated via death domain)
- PPM1D (protein phosphatase, Mg2+/Mn2+ dependent 1D)
- CMIP (c-Maf inducing protein)
- ATAD2 (ATPase family AAA domain containing 2)
- RPL4 (ribosomal protein L4)
- HSP90AA1 (heat shock protein 90 alpha family class A member 1)
- SMC1A (structural maintenance of chromosomes 1A)
- SMC4 (structural maintenance of chromosomes 4)
- AGAP1 (ArfGAP with GTPase domain, ankyrin repeat and PH domain 1)
- EIF4B (eukaryotic translation initiation factor 4B)
- CYFIP2 (cytoplasmic FMR1 interacting protein 2)
- SSH2 (slingshot protein phosphatase 2)
- GCG (glucagon)
- POLH (DNA polymerase eta)
- LRMDA (leucine rich melanocyte differentiation associated)
- MYO10 (myosin X)
- ASCC3 (activating signal cointegrator 1 complex subunit 3)
- PTMA (prothymosin alpha)
- TRAPPC9 (trafficking protein particle complex subunit 9)
- ASAP1 (ArfGAP with SH3 domain, ankyrin repeat and PH domain 1)
- DNAJA1 (DnaJ heat shock protein family (Hsp40) member A1)
- DOCK3 (dedicator of cytokinesis 3)
- PA2G4 (proliferation-associated 2G4)
- CALD1 (caldesmon 1)
- PCLO (piccolo presynaptic cytomatrix protein)
- HELLS (helicase, lymphoid specific)
- ANKRD26 (ankyrin repeat domain 26)
- NECTIN3 (nectin cell adhesion molecule 3)
- AP2M1 (adaptor related protein complex 2 subunit mu 1)
- BRCA1 (BRCA1 DNA repair associated)
- TUBB6 (tubulin beta 6 class V)
- DTNB (dystrobrevin beta)
- POLA1 (DNA polymerase alpha 1, catalytic subunit)
- SRRM2 (serine/arginine repetitive matrix 2)
- DNMT1 (DNA methyltransferase 1)
- BRD2 (bromodomain containing 2)
- ASPH (aspartate beta-hydroxylase)
- ARID1A (AT-rich interaction domain 1A)
- RAD51B (RAD51 paralog B)
- SMURF2 (SMAD specific E3 ubiquitin protein ligase 2)
- STAT1 (signal transducer and activator of transcription 1)
- PGAM4 (phosphoglycerate mutase family member 4)
- E2F7 (E2F transcription factor 7)
- FOXP1 (forkhead box P1)
- EIF1 (eukaryotic translation initiation factor 1)
- ITGA2 (integrin subunit alpha 2)
- MMS22L (MMS22 like, DNA repair protein)
- ERC1 (ELKS/RAB6-interacting/CAST family member 1)
- SLC39A11 (solute carrier family 39 member 11)
- LOC102724023 (glutamine amidotransferase class 1 domain containing 3B)
- PHLDA1 (pleckstrin homology like domain family A member 1)
- HNRNPA1 (heterogeneous nuclear ribonucleoprotein A1)
- NR4A1 (nuclear receptor subfamily 4 group A member 1)
- RAD51AP1 (RAD51 associated protein 1)
- TUBB4B (tubulin beta 4B class IVb)
- NTN1 (netrin 1)
- PHACTR4 (phosphatase and actin regulator 4)
- CEP112 (centrosomal protein 112)
- POLA2 (DNA polymerase alpha 2, accessory subunit)
- PPP1R15A (protein phosphatase 1 regulatory subunit 15A)
- EIF2AK2 (eukaryotic translation initiation factor 2 alpha kinase 2)
- FAF1 (Fas associated factor 1)
- CSGALNACT1 (chondroitin sulfate N-acetylgalactosaminyltransferase 1)
- RABGAP1L (RAB GTPase activating protein 1 like)
- DHX36 (DEAH-box helicase 36)
- SHANK2 (SH3 and multiple ankyrin repeat domains 2)
- EIF4G3 (eukaryotic translation initiation factor 4 gamma 3)
- EGFR (epidermal growth factor receptor)
- UBASH3B (ubiquitin associated and SH3 domain containing B)
- NFAT5 (nuclear factor of activated T cells 5)
- SIPA1L3 (signal induced proliferation associated 1 like 3)

Decreased expression (100):
NLGN1, SEMA3A, SLC2A3, HNRNPA2B1, MGAT4C, ROBO2, ITGB1, ERBB4, LRRTM4, TENM3, MMP12, TMSB10, ZNF804A, ALDH1A1, TBL1XR1, PCDH7, BCHE, BIRC6, HSP90B1, FXR1, RPL23, EPHA6, ANXA1, BIRC3, POTEF,
DST, HNRNPU, PPP6R3, TAS2R14, ATP5F1B, FBXO11, DPYD, HDAC9, CARD16, USP34, IMMP2L, CXADR, ARL6IP1, ZNF292, ECT2, CCT6A, HSPD1, PGK1, ARHGAP12, LRPPRC, SBNO1, CELF2, EIF4A2, ERO1A, PTGES3,
RPL35A, CPOX, NDUFV2, HERC4, INTS6, HMGA1, GFPT1, PCDH9, LDHA, PUM2, KIF5B, EHBP1, GSK3B, RPS24, KDM3A, SYT1, OXR1, AHNAK, SMG1, RYK, RPL19, KMT2E, CDK6, VDAC1, KLHL24,
NUFIP2, MED13, ADAM9, EGLN1, MED13L, SPDYA, GASK1B, RPL8, P4HA1, ADGRG6, ZNF217, DKK1, NIPBL, ANKHD1, RC3H1, SLC7A11, HELZ, PABPC1, CKAP5, IGF2BP3, ZMYM2, CAMKMT, CCT4, EFNA5, LRBA

Gene set: Idarubicin (hydrochloride)_A-427
Idarubicin (hydrochloride) perturbation in A-427 cell line (Tahoe Therapeutics)
